Gene list: CPC006 HEPG2 6H-rg 108-80.0
Species: Homo sapiens
Database: Enrichr library LINCS L1000 Chem Pert
Set type: genes differentially expressed after treatment with a drug or compound
Resource: https://clue.io/

Up-regulated or higher (47):
IFNA14, API5, CEP104, PRY, UTP25, CDK16, ITPR1, HBB, CDK1, ABI2, MAOB, ZNF862, ATP6V0C, LZTS1, IFT122, MEAK7, KAT7, PTK2B, AQP1, KRT31, TNFAIP8, ATRAID, CD81, ZNF821, ANKRD12,
PPP2R5D, AGRN, GPR22, AFM, NRG1, DKFZP434A062, AAGAB, SH3BP5, EID1, CASKIN2, KHDRBS3, KDM4A, RASGRF1, ARHGAP33, AASS, PMP22, CACNA1I, ANK1, ZNF83, RTN3, CAPNS1, PRKX

Down-regulated or lower (45):
- AP1M2 (adaptor related protein complex 1 subunit mu 2)
- APBB2 (amyloid beta precursor protein binding family B member 2)
- APC2 (APC regulator of Wnt signaling pathway 2)
- ARID3B (AT-rich interaction domain 3B)
- ARL4C (ARF like GTPase 4C)
- ASS1 (argininosuccinate synthase 1)
- BAG5 (BAG cochaperone 5)
- CASP2 (caspase 2)
- CBLL1 (Cbl proto-oncogene like 1)
- CCL22 (C-C motif chemokine ligand 22)
- CD164 (CD164 molecule)
- CD33 (CD33 molecule)
- CD6 (CD6 molecule)
- CDT1 (chromatin licensing and DNA replication factor 1)
- CDV3 (CDV3 homolog)
- CETN3 (centrin 3)
- CGREF1 (cell growth regulator with EF-hand domain 1)
- CIB2 (calcium and integrin binding family member 2)
- CPNE3 (copine 3)
- CSTF1 (cleavage stimulation factor subunit 1)
- DENR (density regulated re-initiation and release factor)
- DHRS2 (dehydrogenase/reductase 2)
- DPYD (dihydropyrimidine dehydrogenase)
- FPGS (folylpolyglutamate synthase)
- G6PC2 (glucose-6-phosphatase catalytic subunit 2)
- GFI1 (growth factor independent 1 transcriptional repressor)
- GFPT1 (glutamine--fructose-6-phosphate transaminase 1)
- H2BC8 (H2B clustered histone 8)
- HHEX (hematopoietically expressed homeobox)
- KLF3-AS1 (KLF3 antisense RNA 1)
- PLEKHH3 (pleckstrin homology, MyTH4 and FERM domain containing H3)
- PLSCR1 (phospholipid scramblase 1)
- PRB1 (proline rich protein BstNI subfamily 1)
- PSMC6 (proteasome 26S subunit, ATPase 6)
- PUM2 (pumilio RNA binding family member 2)
- WDR26 (WD repeat domain 26)
- ZNF783 (zinc finger protein 783)
- ZNF79 (zinc finger protein 79)
- ZNHIT2 (zinc finger HIT-type containing 2)
- ZNHIT3 (zinc finger HIT-type containing 3)
- ZNHIT6 (zinc finger HIT-type containing 6)
- ZSCAN12 (zinc finger and SCAN domain containing 12)
- ZSCAN16 (zinc finger and SCAN domain containing 16)
- ZYX (zyxin)
- ZZEF1 (zinc finger ZZ-type and EF-hand domain containing 1)
